Elimusertib hydrochloride_MIA PaCa-2
Homo sapiens, Harmonizome dataset Tahoe Therapeutics Tahoe 100M Perturbation Atlas

Elimusertib hydrochloride perturbation in MIA PaCa-2 cell line (Tahoe Therapeutics)

Set type: drug perturbation
Association: gene-drug perturbation associations by differential expression of gene following drug perturbation
Measurement: gene expression by RNA-seq

Increased expression (100):
TP63 DST CADM2 NFAT5 ZDHHC14 HLA-B PSD3 EIF2AK2 PRELID2 RNF213 EPHA4 TNS3 SP100 GBE1 EGFR NR2F1 HERC4 TTC3 ZSWIM6 COL5A2 INTS6 TXNIP PARP14 MYOF PLSCR1
IFIH1 AEBP2 DDX41 ZKSCAN1 APOLD1 DPYD NEK10 GYS1 SDK1 TRIM56 ARL4C PLEKHA4 LYST TSC22D1 HELZ2 MT1E HNRNPA1 PMP22 VEGFA EFNA5 PPP1R15A HOMER1 PMEPA1 KDM4B TGM2
SPTAN1 SEMA3C RASSF8 P4HB CEP250 GNPDA1 OAS3 PRKN KCNMA1 PLEC PARP9 BICD1 RAD51B BEGAIN ZBTB20 HLA-E AKAP12 DTX3L LOC102724023 SEPTIN9 ECE1 ITGB3BP HERC6 TIMP2 RPS12
WDR27 PRKCE STAT1 HIVEP2 PRKAG2 DYNC2I1 RPS23 CTTN TPRG1 SOD2 RPS3 IFIT1 TMF1 RIGI NOL3 IL1RAPL1 IMMP2L BBS9 PFKFB4 PABPN1 PDE10A TMEM14B INSR SMAD9 PRKAR1B

Decreased expression (100):
GAPDH, HSPA5, TXNRD1, HSP90B1, VIM, ERRFI1, RAI1, GPRC5A, TM4SF1, RTN4, ERO1A, ACTG1, SCD, CENPF, LOC112694756, SLC38A2, PGK1, SRGAP1, AHNAK, HSP90AB1, ITGB1, APP, UAP1, EEF2, FTL,
GARS1, PPP2R2A, SPAG9, LDHA, DLG1, SRGN, PHLDB2, MAP1LC3B, ZNF292, EZR, ANXA1, PRKDC, KMT2E, TRIP12, NAMPT, TOP2A, TMSB10, AP2B1, EIF1, PTMA, ADGRG6, SLC4A7, IGF2BP3, HSP90AA1, WDR45B,
SMURF2, ARHGAP5, MKI67, ZNF217, TMEM41B, ENO1, TNFRSF10D, ANLN, TMSB4X, TOP1, AFF4, ZFAND3, KPNA4, RBM39, ADAM17, SMC4, SBF2, ECT2, NUP58, USP34, YWHAE, PUM2, DYNC1H1, SYNCRIP, YBX1,
BIRC6, HNRNPA2B1, RLF, ARL6IP1, POLR2A, SLC20A1, HSPD1, TMEM123, CKAP5, NPM1, TNFRSF10B, HIF1A, KHDRBS1, KDM3A, LUC7L2, CEP170, ZMYND8, MATR3, KIF5B, SEPTIN7, WSB1, WDR26, TNPO1, SRPK2, PABPC1
